Organism: Homo sapiens
Source: Enrichr library LINCS L1000 Chem Pert
Set type: genes differentially expressed after treatment with a drug or compound
Resource: https://clue.io/

Up-regulated or higher (54):
KRT5, EP400, AURKA, TGM2, ARHGAP28, KRIT1, RFC5, MTHFD2, CLPX, PRKCQ, P4HA2, HAB1, CFLAR, APOOL, TASL, SPP1, BAX, CAMK2B, APOL5, HIC2, DSG2, CEP135, C2CD2L, ABI2, TEK,
COL18A1, TCF12, LOX, ABCF3, GOLGA1, EIF2D, CHRDL1, CA12, C5, BBS4, LOC220594, ANKRA2, LOC440434, KIF18B, CAPZA2, WASHC3, GRK6, GNB5, HUNK, VCAM1, NAXD, CRAT, CLCN7, FN1, ODR4,
AMZ2, DNAJC9, AHCYL2, GZMH

Down-regulated or lower (39):
DCAF8, CACNA1I, AFF1, TOP2A, DUSP2, FUBP1, ADM, L1CAM, ATP2A2, EP300, ARHGAP25, ZMIZ1, ATP6V0E1, SUB1, NMT1, KCTD5, FAM50A, CD28, L1TD1, CD81, APEH, PNLIPRP2, ADAM12, ANKRD12, PMPCA,
CCDC25, GAPDH, NOLC1, DNAH17, ST3GAL6, CACNB1, CARMIL1, AOX1, EPS8, ATP6V1D, ZNF473, IFT74, UBE3C, NALF2

Gene list: CPC014 HEPG2 6H-BRD-U29336476-10.0
